FLI1 KD human GSE27524 sample 1600
Homo sapiens, Enrichr library Gene Perturbations from GEO

Study: GSE27524
Set type: genes differentially expressed after knockdown, knockout, mutation or overexpression of the named gene
Resource: http://www.ncbi.nlm.nih.gov/geo/

Up-regulated or higher (391):
IFITM1, TRPS1, PLAT, CUL7, TGFB1I1, KIFAP3, IGFBP7, LHFPL2, P4HA2, EPAS1, EDN1, FAP, AQP1, RAI14, GAS7, CLIP3, SULF1, SYNPO, MGP, SEMA6A, COL18A1, RFTN1, PDLIM1, LYPD1, KDELR3,
LIF, TNIK, NID2, MYOF, LINC00312, WWTR1, RHOC, NUPR1, FHL1, ENC1, IGFBP6, MAP3K7CL, SYNGR3, CTSF, NT5E, ORAI3, ENDOD1, TFPI2, LIPA, GAA, ACTG2, PDGFRL, CXCL12, SORL1, GRN,
SERPINF1, CRISPLD2, KCNMB4, ANXA4, PAPSS2, TNFSF4, LOC730101, SOBP, VLDLR, GSDME, TLE1, DCHS1, IL33, LTBP1, GPRC5A, ROBO1, F2RL1, COL4A1, IGFBP5, TAGLN, INHBE, ARSJ, COL5A1, SELENOP, CCL2,
DENND2B, THBS3, BTG1, PTPRE, FGL2, BMERB1, ALDH1A3, PAMR1, CD59, PDP1, SPRY1, CD44, ANOS1, ZFP36, ABHD4, TNFSF18, CRELD1, UBE2L6, FRMD4A, CSGALNACT1, HTRA1, ROR1, LPL, IGFBP3, AREG,
CA12, GPX3, RNASE4, PMP22, PRL, EFEMP2, CRABP2, LAMA5, LTBP2, SASH1, TSC22D1, SEC14L2, VCAM1, PHLDA1, SERPINE1, CLU, PTX3, MIR22HG, CRYAB, CAMK2N1, NUAK1, FBN1, PPIC, DDIT4, TDO2,
OSMR, DLK1, MANBA, BHLHE40, PTGS2, NNMT, BACH2, PPP1R3C, LRRC32, JUNB, PLK2, COL15A1, DCN, BNC2, PID1, ADGRL2, POLD4, S100A10, SH3BP5, CRABP1, PCOLCE, GUCY1A2, NR4A2, NR3C1, SOX9,
S100A3, CCNG2, LEFTY2, TRAM2, CTSB, NDRG1, BMP5, RGS16, PDGFRA, EMP1, BBOF1, RPS6KA5, RASL11B, CORO2B, TRIM62, RHOBTB1, DACH1, ADRB2, TENM3, GBE1, MYLIP, SCRG1, DRAM1, MEF2C, CTSO,
ZFHX4, P3H4, PNRC1, OPTN, TACC2, FAM110B, LRP10, MXD4, COL1A2, FOXO1, TCIM, ARMCX1, COL5A3, SEMA3A, GSN, IER3, TPST1, ETHE1, SYNE3, SPATA20, SNAI2, NES, SPP1, MGLL, TNFSF15,
FILIP1L, KIF5C, THSD7A, LTBP3, SNX7, UBE2H, HMGCL, CDC42EP3, CEMIP, GUCY1B1, TMEM100, ABCA8, LOX, LARP6, EHD3, GEM, DSP, OAS1, SERPING1, EDNRA, VCAN, CFI, TNS3, TNFAIP3, FUT8,
GPNMB, SMAD3, ARHGAP29, FAR2, CYP1B1, TGFBR2, TMEM45A, TGFBI, OLFML2A, ZCCHC24, SUSD5, PTPRO, KLF5, HGF, ATP10D, SPARC, PDLIM3, MME, PLAU, TPM1, CDH13, KDR, GATA6, NLRP1, DPYD,
ADM, COL1A1, COL6A2, SHFL, SLC12A8, STC1, SLC5A3, A2M, DACT1, MAGED2, F2RL2, FOXC1, PRSS23, NEFL, JAM2, MARCHF3, TFPI, SLC14A1, TRIL, WIPI1, SDC2, EPS8, TJP2, HEY1, TFAP2B,
NEDD9, MYO6, COLEC12, SRPX, CDH2, KLHL24, GAP43, LAMC1, PLSCR4, MMP2, FOS, LOXL2, GAS2, PIM1, PPFIBP1, NRP1, MICAL1, LAMA4, PDGFRB, C14orf132, SORBS2, S100A4, LMCD1, EHD2, LGALS3,
L1CAM, TP53I3, ITGA4, IL7R, LRP1, COL3A1, UPP1, SPARCL1, WNT5B, TSPAN5, SPOCK1, COL4A2, LXN, RAB27A, S100A2, CHPF2, TGFBR3, CALHM2, CHST15, CXCL14, SIGLEC15, IGFBP2, CCPG1, MYLK, PCTP,
CPE, KLF3-AS1, ITPR1, DAAM2, MMP10, CHRNA9, LRRC17, STK32B, RPS6KA2, KCTD12, SNED1, RGS4, SLC22A4, SEMA3C, SEMA6D, RNASET2, NBL1, SPRY2, CD9, SYT11, PKNOX2, MVP, LMO2, AHNAK2, ITGA2,
BGN, CYTL1, HEBP2, SLC17A5, STON1, PTN, IFI44L, PRG4, DPYSL3, PDZRN3, POSTN, OLFML2B, CXCL8, IRF9, RGS20, P3H2, FAM114A1, NID1, COL11A1, ARHGAP44, CHST2, CALCOCO1, ANGPT1, MATN2, HEG1,
SAT1, BBOX1, FZD7, GBP2, MTUS1, RIN2, SVIL, COL6A3, C1R, GFPT2, RTN1, PDZD2, ITGA1, DKK1, ITGAV, MFAP4

Down-regulated or lower (209):
SLC24A3, AUNIP, CHEK2, HMMR, CEP72, MAD2L1, DCLRE1A, CDT1, NUDT15, SUV39H2, ARC, TPSAB1, NKX2-2, POLQ, FOXM1, PLS1, SKP2, NPY5R, DLG2, CEP55, ECT2, WDR76, ESPL1, MCM4, THEM6,
NEK2, TEDC2, DAPK1, AURKB, ASF1B, MCM5, HELLS, CHRNA5, TFEC, CCDC86, BORA, CENPM, RAD51AP1, CCNB1, KIF23, PLK1, RNFT2, TACC3, VRK1, DLX5, EXOSC9, PENK, KIF22, CHAF1A, RFC5,
RFC3, C9orf40, CHEK1, CENPF, CENPN, CDC20, CDC45, HJURP, E2F1, CPB2, CTSV, PUS1, CER1, POLR3K, CLSTN2, DLGAP5, GFRA2, RRP9, LMO3, GINS4, TMSB15A, CES1, CSPG5, SMC2, MCM10,
BRCA1, CXCR4, PDSS1, ORC1, OIP5, TPSB2, UTS2, KIF4A, GTSE1, PKP1, RRM2, UTP20, NEIL3, CDCA3, CCNF, POLE2, PRIM1, CALCB, PKMYT1, KIF15, XAGE1B, CDH8, POP1, CDCA8, ABHD3,
BRCA2, CDC6, SLC29A1, RHOH, NR0B1, NEMP1, TRIP13, PBK, SPAG5, NPY1R, RPP25, FIRRM, PLK4, SHISAL1, AEN, TSPAN8, PPAN, CDKN3, NCAPH, TRPM4, PEG3, TBC1D5, GNA14, RUBCNL, MARCHF1,
RCOR1, GINS3, SLC5A6, PIMREG, PRC1, PARPBP, MYBL2, GYG2, IL1RAP, KIF20B, PTGER3, ARHGAP19, CENPU, ADRB3, NUDT1, EXO1, PRKCB, DAB1, ERCC6L, BIRC5, DNA2, TEAD4, WDHD1, BCL11B, ZNF239,
HOOK1, CCNA2, SPC25, POU4F1, PADI2, NDC1, MNS1, RAP1GAP, ADGRG2, ABHD6, MKI67, CNTNAP2, CCND1, ETS2, SLCO5A1, GINS1, BID, CUTC, STEAP1, FLI1, BUB1B, CLDN1, BLM, SORD, CENPE,
KMO, MCM2, CENPI, GINS2, DEPDC1, ORC6, DCLRE1B, C7, PMCH, NCKAP1L, PCDH8, ENO2, ATAD2, KRT17, DKK2, CXADR, NPY, PPP1R1A, EEF1E1, CDC25A, ZBTB16, UBE2S, XPO4, POLA1, LMNB1,
CHAF1B, ARHGAP11A, KIF2C, POU1F1, DTL, SLC68A1, E2F8, PECR, EPB41
